# Norepinephrine (hydrochloride)_NCI-H23

Organism: Homo sapiens
Source: Harmonizome dataset Tahoe Therapeutics Tahoe 100M Perturbation Atlas
Set type: drug perturbation
Association: gene-drug perturbation associations by differential expression of gene following drug perturbation
Measurement: gene expression by RNA-seq

Norepinephrine (hydrochloride) perturbation in NCI-H23 cell line (Tahoe Therapeutics)

Increased expression (100):
HNRNPA2B1, ITPR2, PDE4D, GRAMD1B, MCL1, YBX3, ZSWIM6, WWOX, EIF4G3, HERC4, HSP90AB1, PPP6R3, AGAP1, PRELID2, EXOC4, HMGA2, RBM39, HOMER1, ACTG1, RAD51B, HSP90AA1, TPT1, IGF1R, VCL, MDGA2,
DNAJA1, PDLIM5, DOCK5, INTS6, GBE1, AEBP2, ATP1B3, FMNL2, ELL2, IMMP2L, NAP1L1, AFF3, ATXN1, SFPQ, YAP1, ASAP1, RRM2, NIPBL, PDE10A, ZFAND3, PRKCE, PTPRN2, MTHFD1L, WNT2B, HIVEP2,
CSGALNACT1, LRPPRC, DNAJC5, RERE, LDHA, PITPNC1, RIMS2, RAB7A, CUX1, NEK10, TRA2A, THSD4, YWHAB, EIF4A1, SEMA3C, ATP2B1, SMYD3, CAPRIN2, HNRNPH1, WNK1, DOCK1, CAP1, DSCAM, RABGAP1L, IFI6,
EXT1, RPS12, ERC1, SIPA1L1, TRIM59, PMEPA1, PRH1, NPM1, PCBP2, CPNE1, MCTP1, DDX5, BRD2, CNOT4, TM4SF1, EIF4G2, PTK2, DIAPH2, GPATCH2L, NFAT5, HNRNPM, DLGAP1, BNC2, RPL9, ADIPOR2

Decreased expression (100):
TXNRD1, EGR1, AKAP12, GAPDH, EEF2, GATAD2B, RUSC2, SMURF2, ETS1, LATS2, RTN4, PHLDA1, SBF2, CTTNBP2NL, RFX7, AHNAK, SLC2A3, SINHCAF, MKI67, CAPZA1, TMEM165, ADAR, LIMA1, PFN1, BAZ2A,
EGFR, ADAM17, KCMF1, RPS27, CCND2, AVL9, PNN, TAB2, PIP5K1A, ZBTB20, ANKRD28, WASF2, LUC7L2, ADAM9, SIN3A, PRKRIP1, GARS1, GPRC5A, ERO1A, CDCP1, PDIA3, PKM, PPP1R9A, GOLGA4, RAI1,
KMT2D, MARCHF4, PTMS, SRSF4, SNX9, RNF169, UBE2K, RB1CC1, CLDN1, ZFR, P4HB, PLEC, EIF4B, SEMA4B, PNPT1, MRPS5, WDR35, IMMT, IGF2, KMT2A, TLN1, FTH1, MAP3K14, TMSB10, BSG,
RNF38, DGKD, ITGB5, SREBF2, RPS2, CHIC2, PJA2, MAP3K2, EPN2, RPLP2, PDIA6, GORASP2, NCAPD2, EEF1G, PPP4R3B, NPEPPS, STAT1, CDK19, BRWD3, EIF4G1, HCFC1, ICAM1, PRRC2C, MATR3, GOLGB1
